# CBLL2

Organism: Homo sapiens
Source: Harmonizome dataset CM4AI KOLF21J CRISPRi Gene Perturbation Atlas
Set type: gene perturbation
Association: gene-gene perturbation associations by differential expression of gene A following perturbation of gene B
Measurement: gene expression by RNA-seq

Cbl proto-oncogene like 2 (NCBI Entrez Gene Database, 158506)

Increased expression (241):
SLC22A11, CX3CL1, ADRB2, NDST4, FOXA2, FOXA1, PKP1, HES7, UNC13C, TBX15, CCL5, CYP2E1, OR52A5, MS4A6E, LURAP1L, ASB15, SLC6A1, CARD16, ZNF503, SCN2B, SERPINA11, PRR23C, OR8A1, CD300A, GDNF,
CHRNB3, MAS1, PRR29, LVRN, RXRG, SPAG6, SLC10A6, PCDHGA12, ANXA2R, WFDC11, BFSP2, PNOC, GRIA2, GABRA4, DEFB106B, SFTPB, GNAT2, KHDC3L, CPB2, TTLL2, OCSTAMP, PLK5, NEUROD2, RAET1G, SPMIP2,
SEPTIN14, GNGT2, GIPC3, HAO2, DDC, OTOS, GBP1, KY, OR10H1, CIMIP2B, CCDC9B, H4C1, LY6S, CPNE8-AS1, C17orf113, H3-7, SMIM35, CFAP276, TERB2, VXN, G6PC1, LORICRIN, MYH6, AMY1A, CCR3,
PRR4, KLRF1, MIA, TPTE, BHLHA9, OVOL3, CKM, DAO, TMIE, CDKN2C, LRRC3C, STMN4, FRG2C, MLN, APOBEC3A, ASB9, GCSAM, ATP4B, C15orf62, DLK2, ROPN1, CPNE5, GPR179, CYP26B1, BTNL9,
BTNL3, HSD17B13, GTF2A1L, CST4, CLDN34, CT55, GAB4, RSAD2, APOD, OR9Q1, ANKRD55, TPPP3, SMIM17, HSPB9, PRSS51, SMIM23, CRYBA4, PCDHGA2, C2CD4D, COL6A5, FBXO47, KLK5, FSHR, CPA3, C16orf78,
HK3, HLA-DQA1, ITGA10, SPINK9, TDRD10, CALHM1, ITGB7, GML, SLFN12L, OR52I2, CCNA1, CPA2, IL10RA, CCDC166, TMPRSS15, TTC24, ZNF831, MSANTD1, PF4V1, SHBG, GOLGA8N, GOLGA8R, OR52N2, AHSG, RAD9B,
ITGAM, EFCAB3, CASQ1, KCNH3, MEIS1, EFCC1, DMTN, NCR1, CTRB1, CALML6, OR13A1, ACKR2, IFI35, SERPINB5, LCP2, SLN, SDR42E1, LTBP2, CHCHD6, TXNIP, NPY5R, TMEM132B, TRIL, ARMCX6, TMC3,
IPO9, RUMY3, NAALAD2, SIRT2, ZNF385D, RNF122, ZC4H2, GPC4, RPL7L1, IDNK, TAS2R31, SYTL5, S1PR1, PVALEF, LOC124902694, SIGLEC10, ADRA1A, CHL1, ZFP3, GOLGA8H, MYOT, CDON, RFWD3, EIF2B4, TMEM229A,
SCRT2, PARVG, LDLRAD2, CALHM2, GINS1, NECTIN1, ZNF800, TMEM86A, ERN2, ZNF420, TKFC, SMIM12, STK32A, YIPF3, ANO4, RICTOR, ETV4, DHCR7, SLC26A2, DHTKD1, SHISA6, RCC1L, CEACAM1, TAX1BP1, ZNF587,
SLC36A1, PHKA1, MAGT1, RDH12, PPIP5K2, PER3, NDNF, MTO1, JPT2, SPCS3, GON4L, PI4KB, CFAP221, CHST4, DOCK6, ALG14

Decreased expression (119):
FOXO3B, PLEKHG7, ANGPT4, VSIG1, KCNH4, PRR19, CD86, KCNJ10, FGF18, PIK3C2G, RSPH1, IRX5, ZNF285, ENG, ZNF556, TRPV6, MID2, SP6, AIPL1, SLC22A13, OR2AG2, ZFP57, CLCF1, ABCC9, FAM107A,
PRDM7, BCO1, OR4D1, FGR, MGAM, CAGE1, STYXL2, PLN, PROC, GPR37L1, C20orf204, AQP4, GATA3, ADRA2A, CDC20B, PSORS1C1, PTPN21, SLC14A2, DLAT, TRIT1, APMAP, XRN1, SUN2, VPS4B, LAT,
C2orf81, SHLD2, MAD2L1, MAP4, EML5, XIRP2, RARB, LRRC40, S100A13, SLC25A11, WSB2, GREM2, SMARCD2, EFEMP2, HEPHL1, SYT10, PLP2, GLA, PNMA6A, NT5C3B, TNKS, RITA1, SMC2, RPH3A, C1orf167,
INTS15, PEBP4, CTF1, NKD2, GPRASP1, LARP4, SRSF1, PIK3R3, EIF3F, CEP120, CLIC1, FZD9, DRC11, GABRA2, SIGMAR1, SIRT5, PHACTR2, MPND, CRISPLD2, ENTREP3, CYB5B, ZNF205, DONSON, SHROOM1, STX10,
LYRM7, PLA2G3, YBX1, GOLGA6L10, TBC1D9, LBHD1, ELF1, ANKRD24, GRIK5, CRYGD, DNAH3, HSPG2, EIF1, COX14, UPP1, RNF7, CCDC12, ADH5, NRG1
